LJP007 HEPG2 24H-KIN001-266-10
Homo sapiens, Enrichr library LINCS L1000 Chem Pert

Set type: genes differentially expressed after treatment with a drug or compound
Resource: https://clue.io/

Up-regulated or higher (41):
IDI1, RNF144A, CTSB, ACAT2, CYP51A1, IGHMBP2, PSPH, ALDH1A1, KLK7, NLRP2, TMT1A, DUSP22, KAZN, CSGALNACT1, ALDOC, ACLY, CDH1, CDKN1C, MFAP5, HMGCS1, WT1, LDOC1, SQSTM1, DHCR7, ABAT,
REEP1, MXRA7, HBB, ACSM3, FADS1, ELOVL6, MSLN, EBP, TM7SF2, CLIC3, PLAT, MSMO1, FDFT1, HMOX1, NSDHL, PDCD4

Down-regulated or lower (12):
- HLA-DQA1 (major histocompatibility complex, class II, DQ alpha 1)
- KLF4 (KLF transcription factor 4)
- LTF (lactotransferrin)
- PTK2 (protein tyrosine kinase 2)
- SHB (SH2 domain containing adaptor protein B)
- HLA-DQB1 (major histocompatibility complex, class II, DQ beta 1)
- MYBPC1 (myosin binding protein C1)
- NRN1 (neuritin 1)
- KRT19 (keratin 19)
- MYBL1 (MYB proto-oncogene like 1)
- SERPINA3 (serpin family A member 3)
- CCL19 (C-C motif chemokine ligand 19)
